Set: KIT
Species: Homo sapiens
Database: Enrichr library LINCS L1000 CRISPR KO Consensus Sigs
Set type: genes differentially expressed after knockdown, knockout, mutation or overexpression of the named gene
Resource: https://maayanlab.cloud/sigcom-lincs/#/Download

Up-regulated or higher (247):
ABCC4, ABHD4, ACOT7, ADA2, AGTPBP1, ALOX15B, ANO1, ANXA4, AP2B1, AQP1, AQP3, ARHGAP5, ATF3, ATP9B, ATXN10, BABAM2, BAMBI, BCOR, CASP2, CAST, CCDC92, CCNB1IP1, CCT3, CD200, CD74,
CD99, CDC25B, CDH3, CEACAM6, CEBPB, CEP57, CHST15, CLEC11A, CORO1A, CRABP1, CRCT1, CREG1, CRISPLD2, CRNN, CSDE1, CSF1R, CST7, CXCL13, CXCL5, CYB561, CYP2J2, DENND2D, DICER1, DLK1, DNM1L,
DPYSL2, DPYSL3, DROSHA, DSC2, DSP, DYSF, ECHDC3, EGR1, EGR2, EGR3, EHF, EIF2S3, EIF5A, ELOVL5, EPHB2, FAR2, FLRT2, FNBP1, FNBP1L, FOLR1, FOSB, FUCA1, FXYD6, FZD5, GADD45B,
GAL, GALNT11, GAPDH, GBP1, GBP2, GIMAP4, GPC4, GPRC5B, GPX3, GRP, HOPX, HOXD1, HPCAL1, HSP90AB1, HSPA1A, HSPA6, HSPH1, ID4, IFI27, IFI44L, IFI6, IFIH1, IFIT1, IFIT3, IFIT5,
IFITM1, IGF1, ISG15, ITGA6, ITGB2, JADE3, JUP, KCNJ15, KIT, KLK10, KLK13, KRT7, L1CAM, LAPTM5, LEPROTL1, LPAR6, LPCAT1, LPIN1, LY6E, MAF, MAFB, MAL, MAOB, MAPK1IP1L, MAPKAPK3,
MARF1, MATN2, MB, MBOAT7, MID1IP1, MPHOSPH8, MPO, MSLN, MSN, MTA1, MYBPC1, MYCN, NBL1, NKG7, NMI, NPIPB3, NPR3, NQO2, NR2C1, OAS2, OAS3, OASL, PABPC4, PACSIN2, PCYOX1L,
PDHX, PEBP1, PEG10, PFKP, PGGHG, PIGB, PIKFYVE, PIN1, PLCB4, PLEKHA5, PNMA2, PPP1R11, PTCH1, PTER, PTPRN2, PWP1, PXDN, PYGB, RAB29, RAI14, RBKS, RBM34, RCBTB2, RESF1, RFC5,
RGCC, RHOB, RNASE1, RNASET2, RPH3AL, RREB1, RSAD2, RTCA, S100A7, SAMM50, SARAF, SCGB1D2, SCGB2A2, SELE, SELENOP, SERPINB5, SERPING1, SFTPA2, SLC12A7, SLC25A46, SLC7A5, SMC1A, SOCS2, SORD, SOX11,
SOX9, SP110, SPATS2L, SRD5A1, ST13, ST3GAL1, ST6GALNAC2, STK39, SYNM, TACSTD2, TAOK3, TARBP1, TARP, TBC1D31, TBX3, TGFBI, TKT, TMEM176A, TMEM176B, TNFRSF1B, TNFSF10, TNIP1, TPD52, TPSAB1, TRIM16,
TRIM36, TSC22D1, TTLL12, TUBA4A, TUBB, TUBB2B, UBA1, UNC13B, VAMP8, VTCN1, VWF, WSB2, XBP1, YBX3, ZBED2, ZDHHC11, ZNF264, ZNF395, ZNF426, ZNF586, ZNF589, ZSCAN18

Down-regulated or lower (242):
TIMM22, TPBG, LYN, RTN3, PODXL, CDC42, IPO13, MFAP5, IDH2, PCDH9, KRT20, LAMB1, ITGA4, UQCRFS1, TNC, TCL1A, IRF8, RASGRP1, PTK2, KDM3A, PDGFRA, PDCD6IP, PLAC8, HSD11B2, TDO2,
GHITM, DDX42, NME4, DEFB1, STC1, NADK, CPB1, GREM1, NTS, PLAT, BCAP29, SMAD7, FAP, RBP4, MUC2, TMEM126B, CLCA4, PLP1, KLF5, MMP1, IGLL1, TSPAN5, ITGAE, EREG, CCL20,
SDC2, CAPZA2, ESR1, MCTP1, INPP5A, SOAT1, SLC26A2, CLDN3, RGS4, TPD52L1, PLA2G2A, PTX3, CPVL, CLEC2B, UBL3, LIMA1, TMSB15A, BDH1, ATP2B1, CA2, CES1, NPY1R, MRPS16, GPER1, MNAT1,
CTSK, HP, DIPK1A, METAP1, CYBA, UCHL1, CCDC47, CSF2RB, DYNLT3, NRIP1, SLC6A8, MGLL, PCK1, HIGD1A, SERPINB8, SEMA3C, FCGBP, EXT1, TP53I3, POSTN, MRTFB, MGP, OSBPL10, MAPKAPK2, HSPA2,
CPM, C2CD2, CCNE2, TRIM2, SCAND1, NDUFB5, MECOM, SELENOT, PBX3, CORO2B, TMEM158, HBD, EIF2AK3, GNA11, MICALL2, BASP1, SPINK1, PCLAF, NPTN, CIDEC, AXIN1, ECI1, MSMB, SFRP1, PSMA4,
ANPEP, CYCS, SNCA, FAT2, MUC16, NIPSNAP2, TREM1, GUCA2A, S100A9, ARL4A, PPP1R14B, ID1, CLCA1, BAD, PPIC, GCHFR, AGR2, RAB32, CA12, AGTR1, UBA2, TF, NLGN4X, VPREB3, ALDH1A1,
GEM, ADIPOR2, GPNMB, CNR1, MOXD1, STUB1, EIF1B, LAMTOR3, SLC4A4, CDH2, PTPRZ1, RUBCNL, PDCD10, GPR37, CDKN2C, CALB1, PCCB, ADH5, TCF4, APOB, ATP10B, AP1S2, PARM1, TM7SF2, ATP5MG,
LYZ, MME, SMURF2, UGDH, PCP4, APOH, PRKAR2B, LIPE, GTPBP8, LRIG1, SMAD1, ATP1B3, DKK1, TBC1D9, PRDX2, APBB2, EML3, THY1, RPA3, PDGFC, ZG16, TIMP2, HEPH, DCK, SPRY2,
TFRC, IQGAP2, IGFBP2, DLG1, NOP10, SF3B5, MPC1, NAT1, ZIC1, NAV3, CYFIP2, ETFA, EXOSC4, ABCC5, NREP, NOVA1, ST14, TMEM106C, MMP3, SERPINI1, POLR2G, COXFA4, HOXC6, TMEM14B, KCND3,
UBE2D1, UQCRC1, PSD3, TIMP4, PHACTR1, SLC44A4, APOC2, SMPDL3A, ACAT2, FABP1, PLOD2, GBE1, FBXL7, CXADR, PLCL2, RSL24D1, SC5D
